Organism: Homo sapiens
Source: Enrichr library LINCS L1000 Chem Pert
Set type: genes differentially expressed after treatment with a drug or compound
Resource: https://clue.io/

Up-regulated or higher (63):
ADCY2 ADGRB1 ADRA1A ALG12 ANGPT2 ANK2 AP2S1 APEH ARHGEF7 ASB4 ATXN7L1 AURKA B3GALT1 B4GALT1 BABAM2 BAHD1 BAZ2A BCAP29 BLNK BLOC1S1 BNC2 CACNA1C CALM1 CCND2 CGGBP1
CLDN7 CRYGA CRYGB CRYGC CSK CXCR4 CYP2A6 DDX19A DOCK9 EIF1AX EPCAM EPS8 ERAP1 FAM234B GATA2 GCAT GREM2 GYG2 HESX1 HHLA1 HNRNPH2 IL16 ITIH3 KCNJ12 MTF2
NPBWR2 NXT1 PDLIM4 PLIN3 PMP22 POLR1HASP RC3H2 SOX4 VIPAS39 ZNF783 ZNF839 ZNHIT2 ZP2

Down-regulated or lower (76):
KIR3DL1, CRTAP, PRDM5, TOX, ID4, GAPDH, PDIA5, KDM3A, AVEN, ITSN2, NRXN3, NUP88, NCKAP1, NPEPL1, RPA1, CMAS, CEBPZ, KLHL20, KLK10, TAX1BP1, NOP14-AS1, TIMM44, CDKN1B, APRT, CORO1A,
ID3, KARS1, CDK7, RELB, TRAPPC3, DLEC1, NOX4, CASP1, GOLT1B, IFT74, ATP2B3, KIF15, PRKD3, COPS7B, CXCL2, ADSL, BRD3OS, MCTP1, NOTCH1, HSPA1L, KLK13, PLP2, JAG2, ATAD2, EDA2R,
TGM2, PPP2R3C, TCFL5, EHBP1, ADARB1, RREB1, NR3C1, GALR1, KHSRP, TSKU, CCDC25, CALU, BNIP3, CXXC1, ASAP2, CDC42, HMOX1, IL22RA1, NRCAM, CYP51A1, PPP1R14B, CAMK2G, CDC14B, SLC4A5, NSUN6,
IMPDH1

Gene list: CPC013 HCC515 6H-s4002-10.0
